(S)-Crizotinib_A-172
Homo sapiens, Harmonizome dataset Tahoe Therapeutics Tahoe 100M Perturbation Atlas

(S)-Crizotinib perturbation in A-172 cell line (Tahoe Therapeutics)

Set type: drug perturbation
Association: gene-drug perturbation associations by differential expression of gene following drug perturbation
Measurement: gene expression by RNA-seq

Increased expression (100):
SPARC, DCBLD2, ABCA1, TRIO, SCD, FNDC3B, IGFBP3, PLOD2, MYOF, SLC39A11, DLG1, LDHA, GBE1, PODXL, DST, ASPH, CACNA2D3, POTEF, IFIT2, CDH13, HDAC9, DCLK2, UAP1, FBN1, NFE2L1,
COL4A1, COPA, KLF7, PHLDA1, PRELID2, MSN, ANKRD11, MBNL1, ADAM9, RTN4, LCOR, ITPRID2, C1D, CTNNA1, HSP90AA1, VCL, GPC6, FNIP1, MACF1, HUWE1, TENM3, MBNL2, SPTBN1, ADAM17, NHS,
ZNF148, B2M, ZNF292, NOTCH2, NBAS, VEGFA, NEK7, IFIT3, PICALM, FLNA, XPO1, RSAD2, NPM1, IMMP2L, SLC22A23, INSIG2, DSCAM, PHC3, SLC8A1, TOX, PDE4D, EFNA5, MLLT10, AGAP1, CENPF,
CD109, RHOBTB3, SPDL1, HSP90AB1, PSD3, TFG, CD44, FADS2, LRRTM4, PPFIBP1, GARS1, ARRDC3, LRRC17, MEF2A, UBA6, LHFPL6, DDX60, ATP2C1, PDIA3, DYRK1A, MYH9, ACSL3, LHFPL2, PKM, NPC1

Decreased expression (100):
- TMSB10 (thymosin beta 10)
- HSPA5 (heat shock protein family A (Hsp70) member 5)
- VIM (vimentin)
- MT2A (metallothionein 2A)
- LMNA (lamin A/C)
- PTMA (prothymosin alpha)
- HLA-B (major histocompatibility complex, class I, B)
- ADAMTS6 (ADAM metallopeptidase with thrombospondin type 1 motif 6)
- TMSB4X (thymosin beta 4 X-linked)
- SLC25A37 (solute carrier family 25 member 37)
- S100A6 (S100 calcium binding protein A6)
- CAVIN1 (caveolae associated protein 1)
- P4HA2 (prolyl 4-hydroxylase subunit alpha 2)
- TPT1 (tumor protein, translationally-controlled 1)
- CALM1 (calmodulin 1)
- COL3A1 (collagen type III alpha 1 chain)
- HSP90B1 (heat shock protein 90 beta family member 1)
- ACTG1 (actin gamma 1)
- MAP4 (microtubule associated protein 4)
- MDM2 (MDM2 proto-oncogene)
- CCND1 (cyclin D1)
- HLA-E (major histocompatibility complex, class I, E)
- LOXL2 (lysyl oxidase like 2)
- MARCKS (myristoylated alanine rich protein kinase C substrate)
- TM4SF1 (transmembrane 4 L six family member 1)
- DKK3 (dickkopf Wnt signaling pathway inhibitor 3)
- RPS8 (ribosomal protein S8)
- COL1A2 (collagen type I alpha 2 chain)
- MX2 (MX dynamin like GTPase 2)
- HLA-C (major histocompatibility complex, class I, C)
- S100A10 (S100 calcium binding protein A10)
- PLAT (plasminogen activator, tissue type)
- S100A4 (S100 calcium binding protein A4)
- UBC (ubiquitin C)
- FSTL1 (follistatin like 1)
- AKAP12 (A-kinase anchoring protein 12)
- RPS19 (ribosomal protein S19)
- RPS24 (ribosomal protein S24)
- CD99 (CD99 molecule (Xg blood group))
- FBXL7 (F-box and leucine rich repeat protein 7)
- RPS3 (ribosomal protein S3)
- RPL35A (ribosomal protein L35a)
- ARHGEF10 (Rho guanine nucleotide exchange factor 10)
- SERPINE2 (serpin family E member 2)
- RPL34 (ribosomal protein L34)
- RPLP1 (ribosomal protein lateral stalk subunit P1)
- ZC3HAV1 (zinc finger CCCH-type containing, antiviral 1)
- TBCA (tubulin folding cofactor A)
- GNAI2 (G protein subunit alpha i2)
- ARL6IP1 (ARL6 interacting reticulophagy regulator 1)
- CANX (calnexin)
- CALM2 (calmodulin 2)
- ALCAM (activated leukocyte cell adhesion molecule)
- STC1 (stanniocalcin 1)
- NAP1L1 (nucleosome assembly protein 1 like 1)
- MT1X (metallothionein 1X)
- CDK13 (cyclin dependent kinase 13)
- RPL37A (ribosomal protein L37a)
- SERPINE1 (serpin family E member 1)
- ZBTB20 (zinc finger and BTB domain containing 20)
- HNRNPH1 (heterogeneous nuclear ribonucleoprotein H1)
- PLAUR (plasminogen activator, urokinase receptor)
- THBS2 (thrombospondin 2)
- MYL12A (myosin light chain 12A)
- RIGI (RNA sensor RIG-I)
- ANKHD1 (ankyrin repeat and KH domain containing 1)
- HSPB1 (heat shock protein family B (small) member 1)
- NUFIP2 (nuclear FMR1 interacting protein 2)
- PPFIA1 (PPFI scaffold protein A1)
- HDLBP (high density lipoprotein binding protein)
- KDM4B (lysine demethylase 4B)
- PCNP (PEST proteolytic signal containing nuclear protein)
- RPS6 (ribosomal protein S6)
- GUK1 (guanylate kinase 1)
- PARD3 (par-3 family cell polarity regulator)
- SLC38A1 (solute carrier family 38 member 1)
- RBMS1 (RNA binding motif single stranded interacting protein 1)
- SRRM2 (serine/arginine repetitive matrix 2)
- FSTL3 (follistatin like 3)
- VDAC1 (voltage dependent anion channel 1)
- EHBP1 (EH domain binding protein 1)
- TPM4 (tropomyosin 4)
- LOX (lysyl oxidase)
- ANKRD10 (ankyrin repeat domain 10)
- FTL (ferritin light chain)
- RPL12 (ribosomal protein L12)
- RAB1A (RAB1A, member RAS oncogene family)
- FAM114A1 (family with sequence similarity 114 member A1)
- RPS13 (ribosomal protein S13)
- PXDN (peroxidasin)
- RPL28 (ribosomal protein L28)
- PRSS23 (serine protease 23)
- GNAS (GNAS complex locus)
- BSG (basigin (Ok blood group))
- SPAG9 (sperm associated antigen 9)
- CDPF1 (cysteine rich DPF motif domain containing 1)
- THY1 (Thy-1 cell surface antigen)
- RPS27A (ribosomal protein S27a)
- GDF15 (growth differentiation factor 15)
- RPL31 (ribosomal protein L31)
